Gene set: Dlk1-Mediated Temporal Type Repair GSE124259 1
Species: Mus musculus
Database: Enrichr library RNAseq Automatic GEO Signatures Mouse
Study: GSE124259
Set type: genes differentially expressed between conditions of a GEO RNA-seq study

Up-regulated or higher (250):
Tnrc6a, Mcm3, Zfp51, Dgkh, C920009B18Rik, Tet2, Tnc, Cep250, Rbpms2, Muc1, Ckap2, 2610028H24Rik, Gm21596, Stk38, Gm8420, Ddx47, Arhgap11a, Kmt2b, Top2a, Zfp970, Oscp1, Stradb, Tmem72, Cavin3, Pnn,
Rab3c, Polr3a, Sox12, Cit, Itm2a, Dync2h1, Brip1, Scai, Syne2, Arhgef18, Timp2, Gm10343, Myh9, Rel, Nrbp2, Cspp1, Tbx6, Ino80d, Tia1, Samhd1, E2f8, Smc4, Ncapg, Pdcd4, Dnah17,
Zan, Kcnmb2, Gm15583, Strn, Saa3, Actr2, Aifm3, Clspn, Pclaf, Slc4a7, Chfr, Pcolce, Pdzd2, Gm9794, Lpp, Arfgef3, Amy1, A730061H03Rik, Cav1, Vcpip1, Hexb, Csf1, Zbtb20, Pold1, Fbxw4,
Hmgn3, Stk36, Safb, Ntn1, Ccdc88a, Ciita, Polq, Tet3, Sgo1, Inpp5j, Fbln5, Nktr, Cpeb1, Kif23, Cgn, Mitd1, Klhl38, Zfp960, Plk4, Fryl, Far2, Asxl1, Spag5, Sharpin, Gm8615,
Adgrl1, Casp2, Resf1, Prpf38b, Fhip1b, Ppp1r12b, Bhlhe41, Rnf213, Mki67, Il3ra, Sema3a, Gabbr1, Orc5, Sidt2, Pole, Csmd3, Ifngr2, Inf2, Cdca8, Aebp1, Adam10, Tent5a, Ap3m2, Ogt, Catsper4,
Scnn1b, Rpl15-ps2, Gpcpd1, Ajuba, Gm14295, Nsf, Gm8730, Tex14, Tgfb2, Thbs3, Ubn2, Herc6, Ddr1, 9930111J21Rik2, Scamp5, Rrm2, Gm10146, Kifc2, Lmnb1, Msn, Smc2, Ncor2, Sh3bp1, Pnisr, Ly96,
Traf3, Ntn4, Paxbp1, Ano1, Rab8b, Ctps1, Trim13, Racgap1, Ccnb1, Iqsec1, Steap4, Mnt, Gm6882, E2f7, Kif2c, Hsph1, Bicdl1, Abca2, Ncstn, Galnt7, Ascc2, Brca1, Nup210, Tle3, Ckmt1,
Gm37515, Zfp28, Klhl28, H2-Q10, Filip1, Cdca5, P4ha2, Nbl1, Rev3l, Ppp2r5b, Prkd2, Id1, Heg1, Cdc45, Ehd2, RP23-434H18.4, Akap5, Gm21244, Rnf139, Cdc6, Hmbox1, Gbp7, Diaph3, Pkia, Cenpi,
Aspm, Ccnb2, Lrrc49, Nfatc1, Pitpnm2, Gclm, Pex5l, Luc7l2, Kif20a, LHFP, Apaf1, Glb1l, Bltp1, Rtraf-ps, Pla2g6, Knstrn, Mfn2, Ranbp6, Gm10123, Ttll4, Lama3, Lrp4, Vnn3, Mlxip, GM10040,
Tpp2, Gm28035, Zfp26, Hmmr, Rgs4, Nos1ap, Mmp17, Itga5, Cdh4, Ptprs, Zwint, Capza1, Gm5292, Gpm6b, Zc3hav1, Adgrd1, Smoc1, Unc5b, Samd9l, Cdca7l, Abca1, Plgrkt, Kntc1, Gm10382, Gys1

Down-regulated or lower (250):
Mpz, Socs3, Spg21, Dtd1, Acly, Znrf3, Cryl1, Mesp2, Galnt13, Snx22, Plekhb1, Tnfrsf1a, Pcdhga9, Fam241b, Ring1, Marcksl1, Mettl26, Xtbd1, Itih4, C130074G19Rik, Ly6g6e, Zhx3, Dhcr24, Rabac1, Epm2a,
Bex2, Gadd45g, Sap130, Nynrin, Ivl, Higd2a, Cdc42ep4, Slc22a17, Bag3, Alg5, Cntfr, Entpd1, Klf11, Lipg, Tmem132d, Glt28d2, Nipsnap1, Kcne2, Adamts1, Rpl14, Trim62, Bach2, Btd, BC048403, Cox16,
Krt23, Acot13, Acss2, Jcad, Nrn1, Cfap20, Maml3, Eif4e3, Urah, Hepacam, Fabp12, Copz2, Dact2, Morf4l1, Grb14, Pxylp1, Fam114a1, Creb3l1, Acot7, Ggt5, Trpv6, Spred2, Tuba1c, Pim3, Ptgds,
Igsf3, Ndufb6, Spmip4, Gtpbp10, Rragd, Erhrt-ps, Mgll, Gdf15, mt-Co2, Gm13340, Vkorc1, Mtrnr2l7, Mthfs, Elmod3, Pex6, Ost4, Gne, Slc2a10, Bex4, Qdpr, Stmn1, Hes2, Plbd1, Rps27l, Anpep,
Arg2, Dhcr7, Ptprg, Ephb3, Eps8, Fhdc1, Chchd10, Snu13, Elac1, Vps33b, Arg1, Cyp20a1, Nf2, Limk1, Tinagl1, Sufu, Pik3c3, Aldh9a1, Tmem154, Gm1980, Retsat, Srprb, Mob3b, Mrpl30, Sar1a,
Pde8b, Myom1, Tril, Scarb1, Cmtm8, Gstp1, Rdh11, Slc1a3, Tmem51, Mpc2, Tuft1, Zkscan5, Pafah2, Ift20, Il18r1, Xbp1, Dnmbp, Mrpl23, Sec61b, Atg10, Siah1a, Pon1, Igf2, Zfp184, Zdhhc3,
Tcf7l1, H2bc4, Bri3, Ppp1r1b, Gm29216, Tprg1l, Gm3883, Acoxl, Nr1d1, Rab25, Rpl22l1, Flywch2, Map7, Gm2830, Tjp2, Pcdhga12, Bex1, Pnpla2, Prpsap2, Acat2, Raet1e, Rnf216, Fads2, Pgrmc2, Gpr153,
Sptlc1, Ahcyl, Fmc1, Rab27a, Atp6-ps, Msrb2, Zfp618, Eif4h, Cds1, Sult2b1, Rlig1, Sytl2, Hmgcs2, Snx21, Sap18b, Gprasp1, Txn2, Fgf1, Exosc7, Klhl21, Smoc2, Fgg, Ctxnd1, Naa38, Igfbp6,
Spr, Aacs, Pold2, Coa8, Mtmr11, H2bc21, Tm2d2, Chchd2, Catspere1, Cebpa, Anks6, Irf2bp2, Cxcl15, Gm14176, St7, Hibch, Tmem97, Ndufv2, Ica1, Ncoa7, N4bp2l1, Gm5931, Thap4, AI837181, Tpt1-ps3,
Ccdc149, Ooep, Ppia, Rflnb, Fkbp1a, Gstp2, RP24-560O24.2, Tspan12, Cpm, C2cd4b, Spry4, Txn1, Ptger3, Rbpms, Slc19a3, Pi4k2a, Upp2, Ubald2, Nucb2, Rlbp1, Cradd, Dusp4, Nuf2, Ahcyl2, Fdps
